Organism: Homo sapiens
Source: CM4AI KOLF21J CRISPRi Gene Perturbation Atlas, Harmonizome

Up-regulated genes (193):
GZMM, KCNA3, FOXP3, TSPAN8, ENTHD1, PLCL1, RPL27, CCDC63, CD6, TEX12, GPR132, CD33, RAB30, KLK11, RIMBP2, CDKN2B, HTR3E, FOXM1, TGM1, OR10G3, ASCL5, ACKR1, SHCBP1L, IL17REL, VWA5B2,
TCERG1L, B3GNT2, KLHL34, GOLGA8N, RHAG, GALP, CETP, NANOS2, H3C2, ACSM4, DDC, ZNF441, C6orf58, HMOX1, S100A1, CCNI2, ENTPD7, CDH17, DUOXA1, NPFF, CXorf65, TEKT1, ITGA6, SLC31A2, SLC6A2,
DIO1, CHERP, SPATA3, SIX6, CARNS1, KRT15, RNF7, CTAGE9, MS4A14, PDXDC1, RTL9, PDE6C, ITK, TUBB1, CEBPD, FAM90A11, SULT1C3, PI16, RAG1, FOXD4L5, GABRA4, CLEC2A, MAP3K19, DLL4, GRXCR1,
PATE2, SERPINA10, IL12A, CD180, SLC38A11, SAG, IL2RG, EIF4EBP1, RD3, SCGB1A1, AMN, OR9H1, LMX1A, PSORS1C1, FIBIN, WFDC9, HABP2, CIBAR2, NCOA3, RIMBP3C, SQOR, KLHL1, LNX1, SERPINB4, FFAR4,
NYX, PLN, TAFA3, CDH10, BMP5, SPDEF, LTB, KCNV1, C9, USP17L7, AHRR, LLGL2, RP1, THBS2, PENK, TCEAL4, CREB1, C7orf57, AP2S1, MMP7, EIF4E1B, CCR8, KIAA1755, DYNAP, CACNA2D4,
ERP27, TOM1, AZGP1, RPEL1, ASPDH, CLDN9, MYF6, ALOX5AP, TRPV5, WNT7A, SULT2A1, TPMT, MAGEA4, MAG, NME1, CDCP2, CA6, GOLGA8T, B3GNT3, RFPL2, PASD1, APOBEC1, IL17F, PCDHA1, KCNE2,
TINAG, TEKT5, OVOL3, CD177, PCDHA8, ING5, ACE2, WNT9B, CES5A, NXF2, FAM180A, TACR2, HAVCR1, GFRA3, PKDREJ, KRT17, HIC1, CCR4, CELA2A, KCNJ9, PIK3C2G, CAMK2D, MEIKIN, GP2, CLCN3,
LOXL4, LGMN, PRPSAP1, HBA1, ZBED8, BMP3, GLOD5, DEFA5, VMO1, ATOH1, FRK, APOC2, NT5C1B, DBNDD2, TMEM151B, MYH8, CCDC170, UCN

Silenced gene: UBE2D1
